Gene set: CA-39-ZJ18_1uM
Species: Homo sapiens
Database: Harmonizome dataset NIBR DRUG-seq U2OS MoA Box Gene Expression Profiles
Description: Dose=1uM, Aspirin, Non-Steroidal Antiinflammatory Drugs;Nitric Oxide Donors;Cyclooxygenase-1 Inhibitors;Cyclooxygenase-2 Inhibitors;TP53 Expression Enhancers targeting PTGS1, PTGS2, TP53 (Novartis, 2244)
Link: https://pubchem.ncbi.nlm.nih.gov/compound/2244
Set type: drug perturbation
Association: gene-drug perturbation associations by differential expression of gene following drug perturbation
Measurement: gene expression by RNA-seq

Increased expression (2):
DDTL, ABCC9

Decreased expression (3):
LTBR, ACAD9, NFATC2IP
